# CPC014 MCF7 6H-c3930-10.0

Organism: Homo sapiens
Source: Enrichr library LINCS L1000 Chem Pert
Set type: genes differentially expressed after treatment with a drug or compound
Resource: https://clue.io/

Up-regulated or higher (37):
AASS, ADH5, ADRA2A, ADRA2B, ARID5B, ASRGL1, ATP2B1, BATF, BHLHE40, CA4, CACNG4, CACNG5, CARMIL1, CCDC59, CCL25, CRB1, DGCR11, DHRS12, DHRS7, DPT, DSG2, FAM149B1, GPR107, GTF2E2, GULP1,
HOMER2, IL22RA1, JPT2, NAXD, NOTCH1, PTPRF, SLC27A3, SMNDC1, SPAG7, TAF4, TRIM13, UTP14A

Down-regulated or lower (9):
EED, GNA15, CTNNA1, FKBP4, WASHC3, AAGAB, PPP1R14B, ASGR1, SINHCAF
